Gene set: BB-69-YQ35_0.01uM
Species: Homo sapiens
Database: Harmonizome dataset NIBR DRUG-seq U2OS MoA Box Gene Expression Profiles
Description: Dose=0.01uM, (3-Morpholin-4-yl-1-oxa-2-aza-3-azoniacyclopenta-2,4-dien-5-yl)azanide, Nitric Oxide Donors targeting GUCY1A2, GUCY1A1, GUCY1B1 (Novartis, 65388)
Link: https://pubchem.ncbi.nlm.nih.gov/compound/65388
Set type: drug perturbation
Association: gene-drug perturbation associations by differential expression of gene following drug perturbation
Measurement: gene expression by RNA-seq

Increased expression (11):
- TIMM8B (translocase of inner mitochondrial membrane 8 homolog B)
- FKBP1A (FKBP prolyl isomerase 1A)
- RRP9 (ribosomal RNA processing 9, U3 small nucleolar RNA binding protein)
- LGALS1 (galectin 1)
- EIF3H (eukaryotic translation initiation factor 3 subunit H)
- RNASEH2C (ribonuclease H2 subunit C)
- C19orf33 (chromosome 19 open reading frame 33)
- CDC20 (cell division cycle 20)
- SNU13 (small nuclear ribonucleoprotein 13)
- PRDX5 (peroxiredoxin 5)
- MFGE8 (milk fat globule EGF and factor V/VIII domain containing)

Decreased expression (4):
- SEH1L (SEH1 like nucleoporin)
- GTF3C3 (general transcription factor IIIC subunit 3)
- ASB8 (ankyrin repeat and SOCS box containing 8)
- DPYSL4 (dihydropyrimidinase like 4)
